SRPK1 knockdown 96h MCF7
Homo sapiens, Enrichr library L1000 Kinase and GPCR Perturbations

Set type: genes differentially expressed after knockdown, knockout, mutation or overexpression of the named gene
Resource: https://clue.io/

Up-regulated or higher (300):
RAVER2 KALRN ACSM1 H2BC12L KLRA1P HCN4 USB1 RIOK3 FLJ11710 MTMR7 PDPK1 RFX1 DLGAP2 TAS2R13 UGGT2 ASCL3 PAX4 CHRNB4 MGC4859 APOE TRDV3 APOL3 VNN2 POLR2A KLHL21
DCAF1 PFKL C5AR2 CHRNG GPR68 S1PR2 CLEC4M NUP205 SLC4A5 PUM1 PTMS PMM1 OR7E156P CD22 UROD PHB2 ATXN3 RAB40B NDUFAF3 ZNF226 GJC2 BMX NOS1 CNKSR2 MGAT5
LOC100506469 CRYZ SPAG6 DDA1 MASP2 KIAA0509 ZNF395 LOC100505960 INE1 OR12D3 TIMM44 MGAT3 TSPAN2 GNAT1 MAN2A2 AKAP3 QTRT1 NOP16 ENOPH1 GCNT4 OR3A1 CEP41 THTPA LOC100130331 GPR45
SYT12 CPLANE1 SPRR1B FRMPD4 SMIM2 RIF1 CNPY2 TGIF2 HUNK SDHAF1 TMEM63A LOC92249 RMI1 ERCC2 DMWD MSH4 MAGEB3 GHRH ELP1 AK5 UTP14A ZFAND1 CRHR2 SLC26A3 P2RY1
OXT ZNF692 THAP4 SIRT5 ADORA1 MAP3K13 POLRMT CRYBA4 RASAL1 KRT83 ATP6V1B1 METTL5 KIAA0087 IL15 CACNA1I ZNF223 ZMYND8 TRIM48 NCKIPSD ZXDB PBOV1 TEX12 LZTS1 RPL7 R3HDM1
ATP12A OR2J2 SCAF4 GRP PCDH11Y KRTAP1-3 PLA2G5 DNAJB5 CCPG1 ZBTB16 MCHR1 SLC9A3 MOGAT2 UMOD EFCAB6 TACR2 MOBP USP18 ATXN3L PRKAG2 VSTM4 SCN11A IFNA16 CCL13 RETREG1
SPIN2A YIPF4 HDAC4 PYHIN1 MPPED1 MINDY3 PPIAL4A HR44 TMEM238L KSR1 ZNF480 ZNF282 NCR1 PTPRT TSC22D3 PRDM14 EIF4EBP2 SPAM1 ARHGAP28 SAA3P EDA IBTK MCTP2 CALCR IARS2
DRD3 APOOL QPCTL KCNV1 RASL10A PPP5C GABRQ HS6ST1 APOF LOC100507619 CCL27 FAM13C MDN1 OVOL2 C1orf35 BCL2L2 BRF2 ADAMTS7 OPN1SW MANEA HEXA-AS1 TAPT1 BTG3 MAML3 VWA8
PROP1 TMEM151B IFI44L PDSS2 NEU2 DOHH UNC93A RBP3 CCDC121 CRKL CCDC40 BCAT1 DRC11 SMAD5-AS1 TREM2 SNX29 EIF4H ZBTB22 TFAP2A PAPPA2 IKZF2 FNDC3B WDR74 TNNI3K SLC19A3
CNIH3 VAC14 DNTTIP2 SEMA7A ULK1 AATF LOC100131298 UBQLN4 KRT8 FLJ11292 CCDC88C SATB1 DPF1 RSPH6A KCNC3 TEX41 KATNB1 RREB1 SLC1A7 ZBTB3 FFAR3 PRKCQ NDUFA5 EPB41L3 UTS2
SCN2B MRPS11 ME2 TP53AIP1 WSCD2 LEP MRPS10 LINS1 HOXB8 EFNA3 BZW2 TIMM50 RPS12 KLHL4 RABGGTB WNK1 SMIM8 PRKACA ST8SIA3 CCDC71 MCM3AP LINC02249 TXNL4A CD209 PRPF6
AVPR1A LUZP4 TCP10L HDAC11 ZNF324 CNR1 C8G BBS10 KCND3 MRPL34 DDX49 MORN1 ITGA3 KRTAP4-7 SLC6A5 FOXN3-AS2 IVD OTOF ADAMTS12 RFXAP PLPPR4 ADGRD2 DNAJC6 CTAGE9 DHODH

Down-regulated or lower (300):
KIR2DS2, RAD9A, HACD3, GRAP2, TMEM50A, WDR18, USP19, KLRF1, ACADS, CFL1, CYP4F8, PHF11, REG1CP, LRP5, ZFP64, CDH18, HOXD9, RNFT2, BOP1, NPY2R, PUF60, TADA3, LSR, SNTA1, ENDOU,
TAF7, HIPK1, ARID4B, SLC12A1, AKAP4, ARID3B, UNC119B, FAAP100, TFR2, LCAT, SORBS3, KIR2DS5, ASAP2, UBR4, GPD2, RNPEPL1, CYP2C19, FANCA, PKD2L1, BLVRA, PI4KB, TRIM26, ZFYVE26, MGAT4B, ITGAE,
NIN, EMC9, VPS28, ANGEL1, NACA2, CLOCK, PPFIA4, GNAS, ETV2, SPHK2, H3-3B, ICMT, PSD4, DPF2, PKNOX2, TMEM212, SLCO2B1, RPRD2, TNP2, KIF15, ERF, GNG3, SAP30BP, NPAS2, IRGC,
KRT84, GSN-AS1, ZNF747, TJP1, SNAI1, CACNG4, FAM114A1, PSEN2, PSG9, APOBEC3C, YJU2, RBM19, NFKB1, CLCN6, ORAI2, DOCK5, FZD7, GALK1, P2RY10, EVA1B, FHOD1, CPA1, TUBA8, FOXH1, GCNT2,
PNLIPRP1, FGF6, SLC35B1, EXOG, ATG4B, USP48, SAR1A, RCVRN, PAX7, LTBR, WRAP53, PIN1, CRNN, SPOUT1, DTNA, CASKIN2, NAT8B, ZBTB48, FGF5, RBMXL2, DES, APOBEC2, NDUFS7, MTHFR, LRCH4,
FKBP2, RPP30, RIT2, TAF2, ART3, JMJD6, DKFZP434A062, FCMR, WNT8B, SPRING1, SYDE1, VIP, GPR135, TSSC4, OGFOD2, TRPC3, MMP27, TMCO1, NECAB3, MED16, LZTR1, ANGPT4, CEP250, SUMO2, PRKCD,
GSDMD, LRRC14, ARMC7, OGG1, FGF23, AKAP6, ME3, TRAPPC8, STMN1, RPL32, SSTR5, ZKSCAN3, PSG2, KERA, GPR65, SLC5A6, SCRIB, KRT4, SIPA1, HNF1B, ODC1, CUZD1, LDHAL6B, CYP3A43, TRMT9B,
CTSZ, RPL8, PPP4R4, RBM12B-AS1, SRSF3, TEAD4, NUP210, STAMBPL1, OR5I1, TRPA1, ZRSR2, CDK3, CDKN2D, RNF10, RMND5B, TRPC4AP, EIF5, NDUFS2, FAM114A2, TADA2A, MAMLD1, PLEKHA2, PROZ, CYRIB, LMAN1L,
HPS1, PTGER4, KRT76, NPDC1, RPS10, TP53TG5, PCDHA10, GPSM3, NFKBIA, GIGYF2, MED13L, PCDHA2, BFSP1, PDK3, CALR, USP8, TRBV10-2, WIPF2, RSU1, KIR3DL1, FOXB1, ARSB, MBL1P, ZNF384, TSPYL2,
MCPH1, MELTF, F12, TUBA1B, SLC8B1, BCLAF1, LRP1B, OSBP2, CRY2, PRSS1, EFNA2, LIMS2, ITGB4, POMT2, CUL2, SPIB, MGAT2, ELL2, TBC1D8, USP2, MBNL3, PRR7, SPEF1, BMP2K, XPA,
TSPAN32, MAGEA11, PTPN1, INTS5, FGFR1, OPA3, TWF2, TUBA1C, DVL3, SMYD5, RPS4X, PRLH, RPLP0, TMEM106C, H3C7, DLEU1, AKR7A2, BRD9, CLUL1, CATSPERG, ARF3, SUZ12, MAGED1, SLC25A31, ABCF3,
TTC22, CYP20A1, EXOSC9, PAGE1, FBXL8, CREB1, MSL2, CPVL, PLEKHA8P1, NFKB2, NELFCD, VRK3, KCND1, SAMHD1, HABP4, HTR1D, POLDIP2, YTHDF3, BBS7, RPL3, CDK17, PPRC1, FIBP, TCTN3, SLC35C1
